# CRCGN016_MCF10A.TP53.M_24H:I21

Organism: Homo sapiens
Source: Harmonizome dataset Carcinogenome Chemical Perturbation Carcinogenicity Signatures
Set type: small molecule perturbation
Association: gene-small molecule perturbation associations by differential expression of gene following small molecule perturbation
Measurement: gene expression by L1000 assay

1,2-dichlorobenzene 11.2 um perturbation at 24 h in MCF10A.TP53.M (Carcinogenome)

Increased expression (12):
- CLNS1A (chloride nucleotide-sensitive channel 1A)
- STAP2 (signal transducing adaptor family member 2)
- RELB (RELB proto-oncogene, NF-kB subunit)
- CNRIP1 (cannabinoid receptor interacting protein 1)
- WFS1 (wolframin ER transmembrane glycoprotein)
- MAP7 (microtubule associated protein 7)
- FGFR4 (fibroblast growth factor receptor 4)
- TSPAN6 (tetraspanin 6)
- NARS2 (asparaginyl-tRNA synthetase 2, mitochondrial)
- THAP12 (THAP domain containing 12)
- CHEK2 (checkpoint kinase 2)
- POPDC3 (popeye domain cAMP effector 3)

Decreased expression (6):
PMM2, WASHC4, LAP3, MRPS2, TNIP1, CAPN2
